Set: CPC002 HA1E 6H-r(+)-6-bromo-apb-10.0
Species: Homo sapiens
Database: Enrichr library LINCS L1000 Chem Pert
Set type: genes differentially expressed after treatment with a drug or compound
Resource: https://clue.io/

Up-regulated or higher (45):
- CLCNKB (chloride voltage-gated channel Kb)
- ECD (ecdysoneless cell cycle regulator)
- KRT12 (keratin 12)
- HTR5A (5-hydroxytryptamine receptor 5A)
- PSMB4 (proteasome 20S subunit beta 4)
- IGFBP1 (insulin like growth factor binding protein 1)
- FLJ42627 (uncharacterized LOC645644)
- EP300 (EP300 lysine acetyltransferase)
- RFX5 (regulatory factor X5)
- CD300A (CD300a molecule)
- BIRC2 (baculoviral IAP repeat containing 2)
- CD81 (CD81 molecule)
- GCLC (glutamate-cysteine ligase catalytic subunit)
- PTK2B (protein tyrosine kinase 2 beta)
- XRCC4 (X-ray repair cross complementing 4)
- FTSJ1 (FtsJ RNA 2'-O-methyltransferase 1)
- GRN (granulin precursor)
- HAVCR1 (hepatitis A virus cellular receptor 1)
- PAX4 (paired box 4)
- GZMK (granzyme K)
- PPP2R5A (protein phosphatase 2 regulatory subunit B'alpha)
- PLCE1 (phospholipase C epsilon 1)
- ALDH3B1 (aldehyde dehydrogenase 3 family member B1)
- ASPN (asporin)
- EPS8L2 (EPS8 signaling adaptor L2)
- ERAL1 (Era like 12S mitochondrial rRNA chaperone 1)
- HTR3A (5-hydroxytryptamine receptor 3A)
- CEP76 (centrosomal protein 76)
- CCDC144A (coiled-coil domain containing 144A)
- GADD45B (growth arrest and DNA damage inducible beta)
- CPD (carboxypeptidase D)
- APBA1 (amyloid beta precursor protein binding family A member 1)
- IFNGR1 (interferon gamma receptor 1)
- ERG (ETS transcription factor ERG)
- PRPF18 (pre-mRNA processing factor 18)
- DCK (deoxycytidine kinase)
- ITCH (itchy E3 ubiquitin protein ligase)
- ARHGAP35 (Rho GTPase activating protein 35)
- HTRA1 (HtrA serine peptidase 1)
- CASKIN2 (CASK interacting protein 2)
- CLN3 (CLN3 lysosomal/endosomal transmembrane protein, battenin)
- ADAM23 (ADAM metallopeptidase domain 23)
- C5 (complement C5)
- CACNA1G (calcium voltage-gated channel subunit alpha1 G)
- JPT2 (Jupiter microtubule associated homolog 2)

Down-regulated or lower (46):
ABCG4, ACOX1, ACSBG1, ADRA1A, AGXT, APOE, APOOL, ARFRP1, ASXL2, ATXN2L, BABAM2, BBIP1, BBS4, CACYBP, CAD, CALCB, CDKN1B, DAXX, DIPK2B, DLEC1, DNASE1L1, DNASE1L2, DYRK2, EPB41L1, FAM234B,
GART, GGTLC1, GNA15, GNL3L, GP9, GPRASP3, GUCY1B1, GYPA, IL16, IL22RA1, L1CAM, L1TD1, PSMD4, SASH3, SYT5, VIPAS39, ZNF783, ZNF79, ZNHIT2, ZNHIT3, ZNHIT6
